Organism: Homo sapiens
Source: BioGRID ORCS
Library: GECKO (CRISPRn, knockout, Cas9)
Format: Pool, negative selection
Genes scored: 227
Analysis: RIGER
Study: Tian M (2023), PMID 36584827

Hits (227):
LMBR1L, BTNL8, NUDT1, MYO3B, NF2, NUCB1, VLDLR, SMOX, RUNX1T1, PRKN, SLC39A11, MMADHC, HNRNPCL1, DHRS1, FCAR, LILRA5, TRIM23, N4BP3, SLC9B1, MMD2, NR1I3, ZNF624, CDH16, NHERF4, ENTPD1,
MARK2, TREM1, TNKS2, OPCML, ZMYND8, DNAJB6, SPEF2, AURKC, TAOK3, PPP1R16A, ERCC1, MAPKBP1, MTERF1, ZNF534, LMTK1, SEZ6L, GCNT2, VIP, OR6K2, ENTPD4, CACNA1C, PHF21B, SMNDC1, TRO, P4HTM,
DNER, MEI1, H3-3A, TXNDC2, NTAN1, NRG3, FIGN, MARK3, CNBP, ARHGAP25, UBAC1, TMEM63C, FZR1, PDE9A, ADAM15, GTF3C5, MYBPC1, SLC25A13, ANKRD2, STON1-GTF2A1L, FHIP1B, CCDC54, MLF2, NEMP2, CSTA,
INPP5K, TNFSF4, DSCAML1, QPCTL, RHOXF1, OR5P2, SUGCT, SEMA7A, IL1R1, SLC38A10, LAG3, ANK3, ZNF420, NT5DC2, LRTM1, DDHD1, SLC6A9, RAB11A, GNL3, IQCE, GJC3, IL18RAP, CCT6A, RBPMS2, BRD2,
RBFA, HSD17B10, CYP26A1, HOMER1, PRR29, STAT3, LUM, MAGED1, KAT7, ADCY5, FAN1, ARHGAP6, SLC30A2, CLDN7, SHISA9, MADD, APC, MAIP1, UCHL5, NR3C1, MED13, PDHA1, KLK11, NEMP1, MAN2C1,
MAD2L2, ZER1, CSKMT, ENG, TMEM158, NSFL1C, SIAE, TMEM126A, PDGFA, NRDC, F9, ABCB4, SLC13A3, ELOF1, JCAD, CARD8, SURF1, MPRIP, ADA, SLC6A6, RAD51AP1, FBLN5, CASP10, EIF1B, NRP1,
CXXC4, KLHDC2, SH3GLB1, PKP1, CKAP2, BTBD1, NSMAF, TLR10, EXOSC7, POGLUT3, WIPI1, GHRH, GRIK2, CDC20B, VAMP1, MS4A14, IL17RD, PLS3, NPR1, STAU2, TRIM5, CDHR5, ADCYAP1R1, CCR8, PAM,
BTRC, U2AF1L4, USP11, RHOD, ZNF81, MS4A15, ZNF695, ARHGAP12, SNX18, HAL, COLGALT2, LINC01565, FREY1, KIF2B, SOX9, LRP6, BIRC3, ARHGAP8, BANK1, DNM2, SPANXN5, MTERF2, SLC4A9, ETFA, STMN1,
DGKI, MGLL, KRT80, KIFC1, NDUFS8, CACNA1F, TMPRSS11B, RBBP8NL, YPEL4, MAB21L2, OGDH, TBC1D5, CRTC1, NBEAL2, GUCA2B, SEZ6, RSPO1, MRPL10, PCDHB11, DNAJB2, DFFB, BMAL1, ZBED4, HBZ, MNAT1,
GALNT18, LIAT1

Screen: Decreased drug resistance in A-549, Mitomycin C 3.0 µM
KO of the hit gene results in increased sensitivity to MMC
Cells: A-549 (Lung Cancer Cell Line)
Setup: Drug Exposure, 10 Days, Mitomycin C 3.0 µM
Phenotype: response to chemicals
